Heterogeneous Massive Hypoxia Kidney GSE67237 2
Homo sapiens, Enrichr library RNAseq Automatic GEO Signatures Human

Study: GSE67237
Set type: genes differentially expressed between conditions of a GEO RNA-seq study

Up-regulated or higher (249):
AC009133.22, AC011330.5, AC023908.1, AC026348.1, AC063976.7, AC084219.2, AC090094.1, AC112229.1, AC255361.1, ADAMTSL3, AF011889.5, AFAP1, AHR, AL109923.1, AL354822.1, AL513122.2, ANKRD61, ANTXR1, ARHGAP5, ARHGEF12, ARK2C, ARL10, ARPC4-TTLL3, ASPDH, ATP8B1,
ATP8B2, ATRX, AUTS2, BASP1P1, BCL11B, BLTP1, BZW1P2, CABYR, CACNA1C, CACNA1H, CAMK1D, CCDC110, CCDC144BP, CDK5R2, CELSR3, CFAP96, CH17-296N19.1, CH17-64J14.4, CHAD, CHIC1, CHRDL1, CHRFAM7A, CHRM3, CLDN20, COL12A1,
COL5A1, COL6A3, COL7A1, COLQ, CRYAB, CSAG1, CSPG4, CSPG4P12, CTD-2331H12.8, CYCSP10, DBH, DCHS2, DHFRP1, DICER1, DMXL1, DNAH11, DNHD1, DNM1P46, DNM1P47, DNM1P51, DPYSL2, DYNC2H1, ERMP1, FAT1, FAT4,
FBN1, FERP1, FN1, FRMD6, GOLGA2P10, GOLGA8H, GOLGA8K, GOLGA8M, GOLGA8N, GOLGA8Q, GOLGA8R, GP1BA, GPR135, GRK3, GTF2IP12, HAS2, HLA-DRB1, HOXA6, HSPG2, IGFBP5, IGKV1OR-2, INSR, INTU, IQCN, ITGB3,
JMJD7-PLA2G4B, JMY, KBTBD7, KCNN4, KDM6B, KIAA1328, KIT, KLF8, KLHL11, KPNA5, KSR1, L3MBTL1, LOX, LRIG1, LRP1, LSM12P1, LTB4R, LTBP1, MAGEA3, MAP3K15, MAP3K9, MED12, MEGF8, MEIS3P1, MIPOL1,
MMP16, MXRA5, MYO5B, MYO9A, NBEAL1, NPIPB4, NPR3, NTN1, OGT, OLFML2A, OPHN1, OR2A1, PADI1, PALM2AKAP2, PAPPA, PCNX1, PDE1C, PDE5A, PDPK2P, PFN1P2, PGAP1, PKD1, PKD1P1, PKD1P5, PKD1P6,
PLA2G4D, PLAG1, PLEKHH1, PNMA2, PPP4R4, PRDM8, PRKAA2, PRUNE2, PSD3, PTCH1, PTGFR, PTGIS, PTPRD, PTPRF, PTPRG, PTPRH, PTPRM, PTPRN, PTPRU, RAB11FIP1P1, RAC1P2, RCOR2, RELN, RFX8, RGPD8,
RLIM, RP11-1212A22.1, RP11-12J10.3, RP11-152F13.13, RP11-274B21.1, RP11-274B21.13, RP11-380G5.3, RP11-384K6.6, RP11-403F21.4, RP11-411B6.6, RP11-439M15.1, RP11-449H3.3, RP11-458D21.5, RP11-460N11.2, RP11-474D14.2, RP11-49K24.6, RP11-632K20.7, RP11-792A8.3, RP11-797H7.1, RP11-844P9.2, RP11-958N24.1, RP4-631H13.6, RPL7AP10, SATB1, SBF2,
SCN8A, SDK1, SDR42E1, SEMA4A, SERPING1, SETBP1, SFMBT2, SIX4, SLC4A7, SLC8A1, SLC9A7, SMG1P3, SMG1P4, SNED1, SORL1, SPECC1L-ADORA2A, SRGAP2D, SVEP1, TAF1, TANC2, TBC1D8B, TCAF1P1, TENM4, TENT5C, TEX56P,
TFAP2C, TRIM9, TRPA1, TTBK2, TTC22, TTLL3, TUBAL3, UBAP1L, UBE2Q2P1, UBE2Q2P2, UVSSA, WASF3, WDFY3, ZBED6, ZC3H6, ZKSCAN8, ZKSCAN8P1, ZNF292, ZNF334, ZNF460, ZNF573, ZNF699, ZNF805, ZSCAN23

Down-regulated or lower (250):
TOR3A, PQBP1, CD70, CCDC87, SLC25A3, PEBP1, TMEM222, FDPS, MRPL47, SSNA1, DNAJC8, PPP4C, ATP5PB, ATP6V0B, NDUFB9, TSFM, MRPL20, EMC8, ELOF1, NSDHL, NOL12, ATP5MC1, DBI, RPS26, CCT2,
POP5, PA2G4, LSM8, EBP, GSG1, SEC61B, MRTO4, ENSA, ATP6V0E1, UBE2L3, DOHH, PSMA7, TRMO, BAK1, ITPA, CISD1, SDHAF2, PRR13, FAM156B, HIGD2A, DYNLRB1, RABIF, INO80C, NME1, PRELID1,
MRPS12, STMP1, TMEM183A, ITGB1BP1, GNG5, CDC123, SUCLG1, POLR2L, DCTPP1, FIS1, MYL6, MRPL14, PPP1R7, CMC2, KRT18, LSM1, ZBED1, TIMM17A, TMEM70, DTNBP1, ECHDC1, AC004057.1, ELOC, NDUFB3, LYPLA2,
OVCA2, CTD-2369P2.12, TOMM22, CDK4, AL513523.1, MGMT, CHMP4B, TRAPPC3, PSMD9, MRPL23, BCRP2, RPL26L1, UBE2N, ARPC5L, VAMP8, PGAM5, RRP36, COX6A1, KCTD5, TRIAP1, UBE2J2, GNB2, MRPL50, SPR, TSPAN33,
SMIM11B, ASPHD1, SNRPF, RPS27L, SHISA2, POLR2F, DNLZ, AL513523.2, GPATCH4, BLOC1S1, NDUFS6, CEMP1, ESD, S100A11, ZNF511, ATP5F1E, MVK, POP7, ILF2, GCSH, ID2, AC006011.4, RAB35, NDUFAB1, ALDH2,
SAP18, TUBA8, CGB8, MPC2, S100A3, MEPCE, GLRX3, ALG5, COP1, EMP3, HSD17B10, GSTP1, SEM1, SPDYE17, CIAPIN1, PRPF19, UCK2, RP5-850E9.3, CCT3, TXNL1, DDX39A, RP11-468E2.1, PSMA5, ZACN, TIMM23,
COX7B, MCRS1, EEF1AKMT1, SSBP1, POMP, ARPC5, CH507-9B2.9, COPS9, ATP5MK, TUBA1C, ORAI1, PYM1, LLPH, ACAT1, PRTFDC1, SMPDL3A, DPM1, SMARCD2, NUTF2, TMEM273, KRT8, SF3B4, POLR2J, NDUFB2, CCNQ,
HSPB1, TMEM60, DGCR5, GYG1, RP11-64B16.2, BCCIP, MICOS10, GTF2A2, RP11-2C24.9, SNRPG, NCOA5, TMT1B, WSB2, MUC12, LACTB2, SYK, DUSP14, TXNDC9, GTF2F2, PTHLH, MMAB, ILKAP, C11orf98, SNRPD1, NOX1,
TNFSF9, ATP5MF, OPN1SW, RCC1L, ATP5PF, GSS, COX14, S100A2, PSMD4, ID3, COX5A, ID4, AP1M2, NDUFA7, ACE2, MRPS34, ZNHIT1, HSPE1, URM1, TEX30, COX6C, ATF5, ARPC3, ATP6V0C, MRPL38,
LAMTOR4, RNF34, ACAT2, BLOC1S2, C1QTNF9B, RAE1, SCAND1, BCL7B, RUVBL1, POLR3K, FHL2, SPATA33, CHCHD1, RP11-326A19.5, TRIR, AC009060.2, FH, RAB5IF, EMG1, GNG11, PRELID1P1, PSMB4, ARPC4, HMOX2, PHF5A
